# Rift Valley fever DOID-1328 mouse GSE18064 sample 876

Organism: Mus musculus
Source: Enrichr library Disease Perturbations from GEO
Set type: genes differentially expressed in disease samples or models against controls
Resource: http://www.ncbi.nlm.nih.gov/geo/

Up-regulated or higher (240):
2310022B05Rik, Acta2, Actg1, Actg2, Adam9, Anapc5, Antxr1, App, Arl5a, Arxes2, Atp5mk, B2m, Basp1, BC094435, Bgn, Bicc1, Bst2, Calu, Canx, Cav1, Ccdc80, Ccn5, Ccnb2, Cd109, Cd81,
Cemip, Ckap4, Clic4, Cnn1, Col11a1, Col12a1, Col1a1, Col1a2, Col3a1, Col4a1, Col4a2, Col5a1, Col5a2, Col6a1, Col6a2, Col6a3, Col8a1, Crip1, Cst3, Dbi, Dcn, Dstn, Ecm1, Egfl6, Eif2ak2,
Eln, Esyt2, Fabp5, Fat1, Fbn2, Fhl1, Fkbp9, Fos, Fstl1, Gas6, Gbp2, Gbp2b, Gbp3, Gbp7, Gm10335, Gm12191, Gm12481, Gm13430, GM19420, Gm2710, GM3601, Gng12, Gvin1, H19, H2-K1,
H3f5, Hacd1, Helz2, Hmgb1, Hmgn2-ps1, Hsp90b1, Htra1, Icam1, Ifi202b, Ifi211, Ifi27l2a, Ifi35, Ifi44, Ifih1, Ifit1, Ifit3, Ifitm2, Ifitm3, Igf2, Igfbp2, Igfbp3, Igfbp4, Igtp, Iigp1, Il6st,
Irf7, Irf9, Irgm1, Isg15, Itga8, Itm2a, Itm2b, Kdelr2, Lamp2, Laptm4a, Lgals3bp, Lgals9, Lgalsl, LHFP, LOC100044627, LOC100503055, Loxl2, Lsm5, Lum, Lxn, Ly6a, Ly6e, Man2a1, Map1lc3a, Mki67,
Mt2, Mtpn, Myh10, Myh9, Myl12a, Myl6, Myl9, Mylk, Ndufa13, Ndufb6, Nid2, Nptn, Oas1a, Oasl2, Oat, Olfml2b, Parp12, Parp9, Pbk, Pcolce, Pdia3, Pdia5, Pdpn, Penk, Pfn1,
Pgrmc1, Plpp1, Ccn3, Pnp, Postn, Ppib, Ppic, Prelp, Prkar2b, Prss23, Psme1, Psme2, Ptma, Ptn, Pttg1, Ptx3, Pmp22, Rbbp7, Rcn2, Rhoj, Rnf213, Rpl11, Rpl13, Rpl23a, Rpl27a,
Rpl31-ps17, Rpl32, Rpl37rt, Rpl38, Rpl39-ps1, Rpl7, Rpn2, Rps12, Rps15, Rps15a, Rps17, Rps19, Rps20, Rps24, Rps27rt, Rps28, Rps29, Rtp4, S100a11, S100a6, Saa3, Samd9l, Scara3, Selenow, Septin7,
Serpina3g, Serpine2, Serpinf1, Serping1, Serpinh1, Sfrp1, Sfrp2, Sh3bgrl, Shcbp1, Shisa5, Smc4, Snrpe, Stat1, Stmn1, Svep1, Tagln, Tapbp, Tceal9, Tgfb3, Tgfbi, Thy1, Timp3, Tma7, Tmed9, Tmem123,
Tmsb4x, Tnmd, Tnn, Tpm1, Tpm4, Tpt1, Trim25, Tslp, Tuba1a, Tuba1b, Usp18, Vcl, Xaf1, Ybx1, Ybx3

Down-regulated or lower (360):
1110038B12Rik, 1700123O20Rik, 2310076G05Rik, 4921524J17Rik, Abracl, Actr3, ADSS, Ahnak, AI506816, Aimp2, Ajuba, Akap12, Akirin1, Akirin2, Amd1, Amotl2, Ampd2, Ank, Ankrd50, Anp32b, Anxa1, Anxa5, Anxa8, Apex1, Arf6,
Dok1, Asns, Atf4, Atf5, Atp5mc3, Atp6v0c, Atp6v1f, Bag3, BC023969, BC031181, Bccip, Blcap, Btg1, Bud31, C1qbp, C78339, Capn2, Casp8ap2, Cbfb, Ccn1, Ccn2, Ccn4, Ccng1, Cct3, Cct6a,
Cdca4, Cdh11, Cdk8, Cdkn1a, Cdkn2b, Cebpb, Chchd2, Chordc1, Cited2, Ckb, Cldn12, Clic1, Cnbp, Cnih1, Copa, Crlf1, Csf1, Cstb, Cstf2t, Ctsd, Cyb5r1, Ddx17, Ddx21, Ddx3x, Ddx5,
Denr, Dnaja1, Dnajb9, Dnm3os, Dusp1, Dynll1, Eef1e1, Egr1, Egr2, Eid2, Eif1, Eif1a, Eif2s3x, Eif3a, Eif3g, Eif3j1, Eif4a1, Eif4a2, Eif5, Eif5a, Emp3, Ereg, Erh, Errfi1, F2r,
F3, Fam13b, Fam98a, Fhl2, Flrt2, Fosl1, Fth1, Ftl1, Fxyd5, Gapdh, Gar1, Gas5, Ghitm, Gjb2, Gm10269, Gm11847, GM19558, Gm19579, GM20253, Gm7334, Gnl3, Gpx8, Grem1, Grem2, Gsta4,
Gsto1, H3f3b, Has2, Hbegf, Hcfc1r1, Herpud1, Hint1, Hmga1b, Hmga2, Hmgcs1, Hmox1, Hnrnpa2b1, Hnrnpa3, Hnrnpf, Hnrnph1, Hsp90aa1, Hsp90ab1, Hspa1b, Hspa5, Hspa8, Hspd1, Hspe1, Hsph1, Iars1, Id1,
Id2, Ier2, Ier3, Ier5, Ifrd1, Imp3, Il11, Il1rl1, Inhba, Ints5, Irs1, Irx3, Itpripl2, Ivns1abp, Jun, Kbtbd2, Kctd10, Klf4, Klf6, Klhl26, Klhl9, Kpna2, Kti12, Larp1, Lgals3,
Llph, LOC100503721, LOC100505088, Lonp1, Lrrc59, Luc7l3, Magoh, Mak16, Manf, Map7d1, Mapk1ip1l, Mat2a, Mcfd2, Mcl1, Mir100hg, Mir22hg, Mlf2, Mmp3, Mrpl32, Mrps17, Mrps6, Msn, Mtap, Mthfd1l, Myadm,
Mybbp1a, Nab2, Nap1l1, Nars1, Neat1, Nhp2, Niban2, Myc, Nop56, Npm1, Nudt4, Nup62, Nupr1, Oaf, Id3, Oser1, Otud4, Pabpn1, Pacsin2, Pak1ip1, Parl, Pcbp1, Pcdh19, Pcna, Pdap1,
Pdcd6, Pdgfc, Pebp1, Pfdn6, Pgam1, Pgd, Phc2, Phf23, Phgdh, Phlda1, Phlda3, Pip4p2, Pkm, Plaur, Plec, Plin2, Pmepa1, Pnn, Pnrc2, Polr1d, Ppid, Ppp1cc, Ppp4r2, Pprc1, Prkg2,
Cap1, Psat1, Psma2, Psmb5, Psmb7, Psmc2, Psmd5, Ptgs1, Ptgs2, Lars1, Rab35, Rab5a, Rars1, Rasa1, Rbm7, Rbms1, Rbmxl1, Rhob, Rnf149, Rnf4, Rpl36al, Rpl6, Rpl7a, Rps27l, Rrs1,
Rsl1d1, Rsrp1, Ruvbl2, S100a4, Sars1, Serp1, Serpinb6a, Serpinb6e, Serpine1, Sertad2, Sertad4, Sfr1, Sgk1, Spp1, Sh3bgrl3, Skil, Slc20a1, Slc2a1, Slc38a1, Slc38a2, Slc3a2, Smim15, Snai2, Snhg1, Snhg3,
Snhg4, Snhg8, Snord47, Snu13, Snx5, Socs5, Sox4, Sqstm1, Srm, Srsf1, Srsf2, Srsf3, Srsf5, Srsf6, Tars1, Tax1bp3, Tceal8, Tex10, Tgfb1i1, Tgif1, Thumpd1, Timm23, Timm8a1, Tmem126a, Tnfrsf12a,
Tns3, Tomm5, Trappc2b, Trim27, Trim28, Trim35, Tsc22d1, Tsr1, Tubb5, Twist2, Txnrd1, U2af1, Ubc, Ube2d2a, Ube2d3, Uqcrc1, Utp4, Vasn, Vdac2, Vmp1, Wdr43, Wdr77, Wnk1, Wtap, Xbp1,
Ythdf1, Ythdf2, Ywhag, Zfas1, Zfp36l2, Zfp469, Zfp503, Zfp955a, Zranb2, Zyx

Study: GSE18064
